Organism: Homo sapiens
Source: Enrichr library LINCS L1000 Chem Pert
Set type: genes differentially expressed after treatment with a drug or compound
Resource: https://clue.io/

Up-regulated or higher (66):
COPS8, PTK2B, FBXO24, PPIG, DHRS12, NPAS2, GBE1, ST3GAL6, DUSP22, GRK6, KAT7, APEH, KCNK10, CCNA2, ZNF821, CDKN2A, ZNF83, BAP1, ATP6V0A2, DLGAP1, ZNF91, DST, ICAM3, NR2F6, ADH5,
RADX, ELK1, CCNA1, ZNF862, PNLIPRP2, ITGB3, DPT, DNAH3, RARB, CCR9, KHDRBS3, CD8B, PPP6R1, ANK2, ALDH3A2, DMTN, ACTL7A, NFIB, PRY, H2AX, COPZ2, ABCC3, MACROH2A1, CA5BP1, GNAI3,
C10orf95, PTPRF, CRH, KAZN, COLGALT2, AFM, PTPRO, DICER1, DUSP1, NEU2, RASA1, DERA, DDX52, GHR, RAB3GAP2, CALCRL

Down-regulated or lower (43):
- AGK (acylglycerol kinase)
- ALDOC (aldolase, fructose-bisphosphate C)
- APOBEC1 (apolipoprotein B mRNA editing enzyme catalytic subunit 1)
- ARHGAP25 (Rho GTPase activating protein 25)
- ARHGAP32 (Rho GTPase activating protein 32)
- ASGR1 (asialoglycoprotein receptor 1)
- ATP2C1 (ATPase secretory pathway Ca2+ transporting 1)
- B3GALT1 (beta-1,3-galactosyltransferase 1)
- BTG3 (BTG anti-proliferation factor 3)
- CABIN1 (calcineurin binding protein 1)
- CALY (calcyon neuron specific vesicular protein)
- CD3G (CD3 gamma subunit of T-cell receptor complex)
- CD4 (CD4 molecule)
- CDHR1 (cadherin related family member 1)
- CMKLR1 (chemerin chemokine-like receptor 1)
- CROCC (ciliary rootlet coiled-coil, rootletin)
- CTSD (cathepsin D)
- CXCR1 (C-X-C motif chemokine receptor 1)
- DMAC2L (distal membrane arm assembly component 2 like)
- DSP (desmoplakin)
- EIF1 (eukaryotic translation initiation factor 1)
- ELAVL1 (ELAV like RNA binding protein 1)
- EPHA3 (EPH receptor A3)
- ERLIN1 (ER lipid raft associated 1)
- FBXO11 (F-box protein 11)
- FOXI1 (forkhead box I1)
- GORASP2 (golgi reassembly stacking protein 2)
- GPR161 (G protein-coupled receptor 161)
- HIF1AN (hypoxia inducible factor 1 subunit alpha inhibitor)
- HLA-DRA (major histocompatibility complex, class II, DR alpha)
- MNAT1 (MNAT1 component of CDK activating kinase)
- NUP93 (nucleoporin 93)
- NUSAP1 (nucleolar and spindle associated protein 1)
- PRDX6 (peroxiredoxin 6)
- PTPRK (protein tyrosine phosphatase receptor type K)
- RBKS (ribokinase)
- TMCO1 (transmembrane and coiled-coil domains 1)
- TRAPPC6A (trafficking protein particle complex subunit 6A)
- TSPAN3 (tetraspanin 3)
- TUBB6 (tubulin beta 6 class V)
- UBE2L6 (ubiquitin conjugating enzyme E2 L6)
- UBE3C (ubiquitin protein ligase E3C)
- XPNPEP1 (X-prolyl aminopeptidase 1)

Gene set: CPC012 MCF7 6H-BRD-K74761218-10.0
